# LJP006 BT20 24H-PHA-793887-10

Organism: Homo sapiens
Source: Enrichr library LINCS L1000 Chem Pert
Set type: genes differentially expressed after treatment with a drug or compound
Resource: https://clue.io/

Up-regulated or higher (96):
ASNS, PTN, APOC1, MLLT11, HEY1, MXRA7, STC1, ENC1, TSPAN7, PPBP, CTSS, TIMP3, DEFB1, SLC39A6, SRGN, TFF3, STXBP6, MAMLD1, CTBS, SELENOP, ME1, FOLR1, BCL6, F12, CLDN10,
SERPINF1, SERPINA1, TENT5A, HP, PER2, DYNLT3, IFI27, ZNF91, HS3ST1, ATP2B1, LYZ, SLC16A7, DNTTIP2, IGFBP3, AIF1, CTSB, ESR1, REG1A, H1-2, XIST, TBC1D9B, IDS, DST, NPIPB3, LCP1,
SERTAD2, B4GALT6, CALD1, CLNS1A, STK38L, MXRA5, AGT, CD163, STEAP1, AP3S1, FCER1G, ITGB7, GUSBP3, RBP4, RARRES2, RNMT, ECHDC2, CLEC7A, AQP9, NREP, TUSC3, ALOX5AP, CD74, CHI3L1, NDUFC2,
VEGFA, SDC2, ELL2, COL4A5, ANKRD10, RIOK3, GPM6A, CTTN, PDGFRA, SAMD4A, ASPN, ATP13A3, CXCL8, TICAM1, LYN, TREM1, GLUL, APOC2, CCL20, CSTA, TTC3

Down-regulated or lower (131):
ADGRG2, ADGRG6, AKR1B1, AKR1B10, AKR1C1, AKR1C2, ANXA1, APOBEC3B, AQP3, ASPM, ATG3, AURKA, BASP1, BUB1, CBR3, CCNA2, CCNB2, CCNF, CD24, CDC20, CDC25B, CDCA3, CDCA4, CDCA8, CDK1,
CDK19, CENPA, CENPF, CENPU, CEP55, CKS2, CLTA, COA3, CSE1L, CTBP2, DLGAP5, DNAJB1, DPYSL2, EFHD1, EGFR, ERBB2, EZH2, FGFR2, FOXM1, FSCN1, FXYD3, FXYD5, FZD7, GAS1, GLDC,
GLOD4, GNAQ, GPRC5A, GPSM2, GPX2, H2AX, HJURP, HMGB2, HMMR, HOXC6, HPGD, HSD17B2, HSPA1A, HSPA2, HSPA8, HSPH1, ID1, IGF1R, IGF2BP3, IGFBP6, IGHD, IGKV1-5, IGKV4-1, KAZN, KIF18B,
KIF20A, KIF23, KLK5, KPNA2, KRT14, KRT15, KRT17, KRT20, KRT5, LIMCH1, LMNB1, LPAR1, MAL, MBNL2, MELK, MGP, MKI67, MSMB, MTHFD2, MYBL2, NCAPG, NCAPH, NDC80, NEK2, NET1,
NPY, NPY1R, PCNA, PFKFB3, PLK1, PRC1, PTTG1, RACGAP1, RARRES1, RPS4Y1, RRM2, S100A6, S100A7, S100P, SAP30, SLC16A3, SMC4, SQSTM1, TACC3, TFAP2C, TLE4, TOP2A, TPM1, TPX2, TRIM29,
TSPYL5, TUBB3, TUBB4B, TYMS, UBE2C, UBE2S
